Organism: Homo sapiens
Source: Harmonizome dataset LINCS L1000 CMAP CRISPR Knockout Consensus Signatures
Set type: gene perturbation
Association: gene-gene associations by differential expression of gene A following perturbation of gene B
Measurement: gene expression by L1000 assay

Increased expression (249):
DNAJA3, CXCL9, TPSAB1, EZR, GJA1, CITED2, COMP, SLC38A1, MAP7, IDO1, KRT17, LOXL1, CA2, CHAC1, AMDHD2, SNAI2, AKR1C1, GADD45A, PERP, STC2, H1-2, AKR1C3, HSPA1A, SOCS1, PPP1R3C,
SGK1, CXCL10, IPO13, CXCL11, SLC20A1, AMIGO2, HSPB8, S100A9, GNG11, COL6A2, DMTF1, SLC6A8, TGFB1, FBLN1, ANPEP, CCL19, TUFT1, MET, RRS1, MIR22HG, CLTB, CDCA4, P3H2, AKR1C2, KRT16,
HS2ST1, LGALS2, MMP11, NUPR1, KYNU, NXN, CYTH1, SKIC2, KRT14, BTF3P11, GAS6, TGFBI, CXCL14, FST, BICC1, ARNT2, ANXA4, MSMB, FXYD2, VCAM1, KANK1, BASP1, PIK3CA, HDDC2, MYBL1,
CA12, CLEC2B, AUP1, HOXC6, PSCA, TENT4A, TNFRSF14, SST, LYZ, ELN, C11orf24, TSPAN4, VEGFC, SLC38A2, SLC3A1, WTAP, TWF1, LOX, ISYNA1, RND3, TESK1, TXNDC9, ADIRF, COL7A1, HSPA4,
SPPL2B, LRP8, GPNMB, BRMS1, IRAG2, PLXNA1, ARPC4, TFRC, IL1R1, REXO2, CAV1, NNMT, CLEC10A, TCTA, ZNRD2, RHOD, INTS1, BGN, TRMT1, DYNLT1, PHACTR2, IRS1, RGS13, POLR2D, SPOCK1,
CLCN7, FADS3, HMOX1, ADM, MPC2, CD40, ODC1, CEL, WNT7A, COL2A1, MEST, PXDC1, SLC31A2, MTCL1, MRPL28, GATA2, OSBPL3, PDGFC, UPK1B, CGA, SPATA20, TAX1BP3, CPB1, BCAR3, SLC4A2,
DCAF15, MOK, TUBA4A, LAMA5, FTH1, EML3, MZT2A, TAP1, PPP6R2, CCN3, SERPINB2, HAUS3, PLAU, MRPS15, PTK2B, CCNG2, FOXD1, E4F1, CLDN1, COBLL1, TPD52L1, SLCO4A1, PKP1, TNFRSF12A, ELANE,
EMP3, DUSP5, NPAS2, TBL3, TCIRG1, NT5E, AMOTL2, TMEM158, GLS, GULP1, FAAP100, TATDN2, EHD2, GNA11, ORC1, SUPV3L1, MIOS, HGS, MMP1, LRRC15, TNK2, TGFB3, DDX39A, SULT1C2, PHTF2,
RAP1GAP2, DENND4B, SEMA3F, ZNF395, NPY1R, S100A2, FKBP4, ANTXR1, MAPK8IP3, WDR74, SH3BP4, CAMSAP2, CIAO3, PRKCSH, PLXNB2, MLST8, ALDOA, LUM, SHMT2, H2AC25, HIC2, AKR1B1, RGS16, TES, DDA1,
COL1A1, STK25, PIEZO1, THOC6, KRI1, MYRF, ANAPC2, TAGLN, HOXC10, SIX2, EOLA1, CXCR4, PALM, CRISP3, SIRT7, COXFA4L2, TFPI2, SLC25A6, ARHGEF18, EVA1B, CKS2, RABGGTB, HMGN3, KLK11

Decreased expression (250):
SSBP2 FABP7 GNAS GPM6B NEBL BMP4 PADI2 PUF60 PLP1 SELL PNMA2 MGP AUTS2 PAK1 WDR7 PLEKHB1 QKI PTPRZ1 TMEM255A NRN1 NES LRIG1 PBX3 ABLIM1 LAPTM5
EGR2 IRS2 ID4 ATP1A2 FAR2 A2M CES1 MAP2K6 TARBP1 CFI CELF2 GPR183 SYNM ARHGEF6 TREM1 DDX11 SLC12A2 SOX11 RUBCNL MYO5C NAMPT DPYD MPPED2 ASCL1 S100B
ENPP4 NFIB SORBS1 NUCKS1 SYK PTCH1 DACH1 LCP1 ABAT BMP7 KCTD12 GALNT7 GPM6A SCAMP1 DHFR FMO2 MEOX2 SORL1 SPARC SCG5 SYBU SFRP1 COL9A3 PMP2 SOBP
ALDH5A1 NAP1L2 TYRP1 PNMA8A ANO1 LTF TMX4 SPRY2 PIK3R1 NR3C2 MANSC1 NTRK2 CHD7 PDIA3 ARHGAP26 CX3CR1 PITX3 LILRA2 AQP9 EGR3 TM6SF1 ALDH6A1 NCAM1 EFNB2 BHLHE41
NR1D2 B4GALT6 PDZD2 CPQ FTO TNIK LEF1 PJA2 RCBTB2 PRUNE2 SLC2A10 ACOX2 CDH3 ALCAM NFAT5 TNNC1 RNF130 CD14 F8 KLF9 IQGAP2 MYBPC1 PLAUR ENTPD1 PDHX
DCHS1 GPC4 MAGED1 ATP1A1 ARHGDIB CXCL8 AGTPBP1 CDKN1B GRIA2 CCND2 PHLDA1 MARCHF3 PEG3 DNAJC7 RCAN1 CNR1 CD302 RFC5 FCGBP ZDHHC6 RARRES1 CRABP1 ZNF22 WWOX CCDC47
GCA S100P CYP4F3 CH25H SYT11 RGS5 PTPRE ARHGAP15 ST3GAL5 PELI2 FCGR2A PODXL ALDH1A2 C5AR1 ANXA6 FGF1 CDH1 MAFB RAP2A NOVA1 ADH1C PLN NRXN3 PRKDC C1orf54
GIMAP4 DIRAS3 MAGT1 GNAQ CEACAM5 MTUS1 ADD3 F3 PTPRD PBX1 PRKCA FIS1 MAN1C1 LMNB1 SRPX2 CLDN8 TUBB2B HOXA5 CHI3L1 CCR1 NFASC ADAMTSL3 IMPDH2 EEF1D CHP1
MTR FXYD6 GRAMD1C PLSCR4 PCYOX1L PHLPP1 DIAPH2 PLAT DHTKD1 GNA13 HIPK3 ABCA8 LEPR PTPRN2 GOLGA7 ABCA1 SCNN1A GAS7 AZIN1 MBD1 PPP1R9A NDRG4 GSPT2 NID1 GSTA4
IFI44L OPTN CXCL1 C1RL ACP6 AKT3 SLC2A3 ELF5 ARHGAP6 DLST PCSK1 PDE4B TCEAL2 GAP43 GPR37 CYP39A1 RAB27A ELMO1 CXCL12 NELL2 ALDH9A1 ECHDC2 PACSIN2 STK38L MAPRE2

Gene set: MYLIP
myosin regulatory light chain interacting protein. The ERM protein family members ezrin, radixin, and moesin are cytoskeletal effector proteins linking actin to membrane-bound proteins at the cell surface. Myosin regulatory light chain interacting protein (MYLIP) is a novel ERM-like protein that interacts with myosin regulatory light chain and inhibits neurite outgrowth. [provided by RefSeq, Jul 2008] (NCBI Entrez Gene Database, 29116)
Link: https://ncbi.nlm.nih.gov/gene/29116
